Genes Changed In The Astrocytes Of zQ175 KI Mice Vs WT At 12 Month Old GSE124846
Mus musculus, Enrichr library HDSigDB Mouse 2021

Study: GSE124846
Set type: gene signatures collected for Huntington's disease research
Resource: https://www.hdinhd.org/

Genes (1633):
Pknox2, Camk2a, Adamts4, Ssbp4, Scn4b, Mri1, Bmp4, Trank1, Lrrn1, Kcna1, Pde10a, Slc39a12, Tnfrsf13c, Asf1a, Pcbp3, Ltk, Gipc2, Git1, Papln, Dnmt3a, Tmprss5, Tbx18, Osbp2, Sntb2, Rgs7bp,
Cpne5, Itga6, Igsf3, Psat1, Osbpl5, Tpst1, Cep126, Pcdhb18, N4bp2, Smad3, Crocc, Thrsp, Ccno, Erf, Trex1, Mei4, Zbtb21, Enox1, Wdr54, Pcsk6, Paqr9, Abi2, Slc35a5, Mlc1, Abca2,
Mapk8, Armh4, Slc24a2, Dek, Ano2, Chtf8, B3gnt2, Fstl4, Isl1, Evi2a, Ormdl1, Cacng1, Spock3, Otud7b, Ptcd1, Dhrs3, Adar, Tmem278, Pwwp2a, Kcnh1, Rnf6, Slc22a3, C2cd2l, Phyhip, Pcp4,
Bhlhe22, Lpcat4, Acy1, Ssbp3, Penk, Zdhhc20, Krt222, Vwa7, Fryl, Trbc1, Klhl40, Atp6v0a2, Pfn4, Sbno1, Stmn2, Spred1, Mrtfa, Skap2, Nab2, Prkcz, Prkd3, Chrm4, Rapgefl1, Mboat2, Htr1b,
Erlin1, Gnai2, Efcc1, Nomo1, Nagk, Gcnt2, Ephb2, Rbfox1, Papss1, Snn, Znrf1, Tril, Hsph1, Slc9a2, Plcb1, Impdh1, Htt, Pde1a, Ackr2, Cnst, Wdfy4, Rps19, Dock1, Dipk2a, Mrtfb,
Rps6kl1, Gpr161, Skap1, Gimap6, Robo4, Lrrc7, Gfod1, Man1c1, Thbs2, Map3k3, Exph5, Grin2b, Nin, Meis2, Wdr6, Igsf9, Pcp2, Ghitm, Ric8b, Ercc6, Atf6, Ryr1, Sirt2, Pter, Slc13a3,
Gtpbp8, Prob1, Ndc1, Cdk5r1, Asic1, Pon2, Zscan26, Hcn2, Wscd2, Limd1, Nhlrc2, Peg13, Rasgrp2, Ppp1r1a, Gpr83, Paqr7, Tmem158, Rnf130, Pcdhga2, Cldn14, Plxdc2, Slc4a2, Vat1l, Actn2, Nod2,
Cd3g, Kcnv1, Timp2, Fbln5, Pi4k2a, Mx2, Art3, Lcat, Stmn1, Rasgef1b, Fstl5, Ppp1r9b, Gpr101, Ablim2, Mink1, Lmx1b, Hip1r, Dym, Plekhh2, Scamp2, Gmpr, Prkar2b, Ier5l, Mtcl1, Treml2,
Sack1d, Tspoap1, Ccar1, Neto2, Lypd6b, Rab31, Nfkbiz, Ptpdc1, Fkbp11, Slc24a4, Kcnt1, Pik3c2a, Wfs1, Rif1, Ier5, Atp11a, Ubtf, Cyp39a1, Rab15, Nptx1, Fam98a, Bcl7a, Cd69, Tbc1d30, Bcas1,
P2ry10, Nmnat2, Comtd1, Mapk4, Slc25a18, Pcdhga8, Diras2, Lhfpl2, Kbtbd11, Prph, Pcm1, Il1b, Gal3st3, Ror1, Sh3bp5, Bub3, Ctsk, Fgd4, Gna12, Lrrn2, Ugp2, Man2a1, Sephs1, Nr4a3, Tef,
Baiap2, Wnt8b, Cacna1i, Ifih1, Cntnap1, Lrrc4c, Col3a1, Tnik, Ttc3, Il33, Amz1, Ctps2, Sec14l1, Cast, Ogfrl1, Upb1, Tmc3, Tgfb2, Dzank1, Bnip2, Lzts1, Tlcd3a, Rgs1, Foxg1, Akap5,
Klhl5, Magi1, Trim37, Socs5, Ldha, Arsb, Ptx3, Dsp, Rbm11, Tspan3, Ankrd33b, Tpd52l1, Pcdhgb6, Shisa7, Lrrc10b, Cyld, Pdcd4, Bpgm, Plxna2, Rragd, Camk2n1, Speg, Sv2c, Cdh18, Igfbp4,
Ppp1r37, Smoc1, Cd48, Arl4d, Tmprss6, Rgs14, Vti1b, Dgkb, Arhgap20, Chst1, Camkk2, Gabrd, Ppp2r5d, Axdnd1, Spib, Dgkh, Irf2bpl, Ccp110, Dapk1, Ldlrad3, Gtf3c6, Dlgap2, Lrrc25, Ccm2, Rgs9,
Ptchd1, Nid1, Arel1, Myo6, Nexn, Ano3, Ppp1r9a, Tmem121b, Vps35l, Syp, Mboat1, Camk2b, Mtus2, Fam181a, Cimip2c, Doc2b, Prrg1, Ptn, Mas1, Maged2, Myo1b, Elmod1, Rspo1, Homer1, Cacna2d3,
Tyw5, Dnah1, Akap11, Lpcat2, Wipf3, Bcar1, Tamalin, Dclk3, Neurod2, Mapre1, Edem2, Scg5, Amn1, Rasgef1c, Wnt5a, Tjp2, H2bc15, Nlgn1, Chst11, Akt3, Tmem132a, H2ac22, Diaph2, Cep97, Myh7,
Kcnh5, Dock3, Lrrc32, Stard4, Slc8a2, Sub1, Plppr1, Ago4, Cd19, Cbx8, Camkk1, Kctd1, A4galt, Prkcb, Gapvd1, Bag5, Ddah2, Sh3rf2, Clspn, Myo1c, Marchf1, Caprin2, Lpin2, Slc16a6, Stard8,
Tmod1, Rasl10b, Lrrc34, Eml5, Hacl2, Tgm1, Arhgap33, Tdrd6, Klhdc8b, Lzts3, Sytl2, Eppk1, Man2b1, Apba2, Plvap, Reep1, Cacng2, Qtman, Chrm1, Lmo2, Npat, Kcnip2, Unc79, Calm2, Tcfl5,
Bfsp2, Fkbp5, Kdm3a, Gprin3, Cnksr2, Lgmn, Gsk3b, Plekhb1, Il6st, Gga2, Ildr2, Traip, Ppp4r4, Hook3, Bcl11b, Ap1ar, Tbc1d12, H3c14, Brwd1, Inf2, Synpo, Atp8b2, Adora2a, Tonsl, Scarb1,
Cyfip2, Dnajc7, Akap9, Srgap1, Arhgap9, Egr3, Gm2a, Cd96, Otulinl, Ntrk3, Kcnq2, Htr1d, Arhgap32, Sord, Tmem200b, Mblac2, Tsc22d1, Plk2, Shb, Trim9, Dcp2, P2ry12, Klhl2, Abi3bp, Srpk1,
Nrep, Fsbp, Insyn2b, Fes, Npas2, Sla, Ilrun, Myo3b, Kif1a, Kcnj11, Plk5, Ksr2, Tmem131l, F13a1, Lin7b, Pld1, Afap1, Glb1l, Hadha, Dhcr24, Inhbb, Hpcal4, Gabra4, Dennd5a, Insig1,
Ripk3, Slc12a2, Srrm3, Dock9, Tspan15, Tiam2, Ncoa4, Rnf31, Col9a2, Faah, Gpcpd1, Fmo1, Rdx, Rasgrp1, Tmem163, Arrdc1, Tacc1, Asah2, Nsg1, Carm1, Plxdc1, Caskin2, Ncapg, Ttn, Nrgn,
Cacnb1, Cdkn1b, Phf24, Flrt3, Ppp1r2, Cadm1, Ttl, Mcm3ap, Sh3pxd2a, Kcnb1, Cpne1, Spink8, Bank1, Lancl2, Cacna1e, Kpna2, Frmd6, Fbxo8, Prr5l, Klrk1, Kcnh3, Sfmbt2, Dlgap3, Baz2b, Actn1,
Eid1, Fam110b, Myh10, Tiam1, Ppp2r2c, Cpq, Slc11a1, Onecut1, Slc9a1, Grik3, Suclg2, Txnip, Lig1, Acy3, Nrn1, Pex1, Dagla, Zmynd8, Grin1, Nptx2, Chgb, Serpina9, Epyc, C1qtnf4, Adgrg1,
Ttll11, Dpf1, Pcp4l1, Cdh9, Brinp3, Ppp1r12c, Trim46, Mif4gd, Fzd10, Tspyl5, Nptxr, Ltbp4, Kcna5, Arpp21, Dusp7, Nanos1, Pde1b, Clasp2, Caln1, Osbpl8, Ptch2, Fgf1, Acvr1c, Phldb1, Col19a1,
Sfn, Sh3bgrl3, Krt10, Gpr139, Greb1l, Hecw2, Cpne9, Tln1, Scube3, Washc5, Pxdn, Creb3l2, Nfe2l3, Gria1, Gnl1, Strn, Nat8l, Fuca2, Rcan1, Rasal3, Gdap1l1, Sowaha, Pde7b, Wdr33, Clip4,
Calml4, Pign, Inka2, Hps4, Gcnt7, Kcnq5, Tubb6, Gabrg1, Grm1, Rims1, Rasd2, Muc13, Fermt3, Maff, Cd28, Fkbp1b, Fgf14, Hoxc5, Mbtps1, Pcbp4, Srxn1, Jph3, Actr3b, Epha8, Sez6,
Rnf150, Kcnk2, Garem1, Vangl2, Sstr5, Ndrg4, Sgk1, Dcx, Dph5, Mkrn2, Pogk, Shox2, Kif17, Tgfa, Map4k4, Sema5a, Galnt17, Per1, Septin8, Add2, Edil3, Mindy3, Tdrd7, Zbtb8a, Pcsk2,
Faf1, Pfkm, Slc35a3, Ifit3, Enpp1, Msi2, Ido1, Prkag2, Nts, Tesc, Usp53, Chchd4, Mycl, Ncaph, Mtss1, Spata13, Serinc5, Ppp2r3a, Acot7, Shroom1, Impg1, Grid1, Tmem144, Itpka, Dgki,
Cacng3, Ptprg, Arhgef6, Ldlrad4, Hlf, Tpm1, Lamp1, Fam219a, Mark2, Enc1, S100b, Phc2, Miat, Pomt1, Prkce, Gas7, Tnni1, Socs4, Kif16b, Pdyn, Kazn, Agap2, Wscd1, Letm2, Kcnf1,
Zeb2, Rbp4, Ccdc92b, Ifrd1, Klhl4, Cebpa, Dock11, Paqr4, Hvcn1, Aurkb, Lpar1, Tspan14, Arhgap27, Etnppl, Cnnm3, Spin1, Nkd1, Gnptg, Ppp1r13b, Mpdz, Depp1, Ralgps2, Asphd1, Dip2a, Adgra3,
Camkv, Ryr2, St3gal5, Neurl3, Pou3f1, Tmem125, Stk32c, Lst1, Kcnh7, Adcy3, Zfc3h1, Igf2, Slc9a5, Dmkn, Plxnd1, Ptafr, Crispld1, Gpr88, Drd2, Unc13c, Frmpd2, Sik1, Cplx2, Ddi2, Gadd45g,
Tbc1d20, Havcr2, Mr1, Pde8b, Nub1, Upf2, Lynx1, Itih5, Cap1, Mef2d, Crybg3, Il17rc, Pkp3, Pitpnm2, Skil, Slc25a22, Rbck1, Nacad, Chrna7, Syndig1, Nod1, Camk1g, Kcnd2, Scarb2, Glcci1,
Rftn1, Chn1, Ttyh2, Eps15, Ogfr, Scube1, Slc45a3, Usp18, Gca, Camsap1, Vegfa, Ifit2, Enpp6, Acvr1, Kndc1, Spns2, Rhbdl3, Usp28, Pgrmc2, Pcdh19, Cyp46a1, Rmnd5a, Jaml, Klf9, Txndc16,
Kit, Gpx6, Gdi1, Abca7, Snx4, Snx7, Olig1, Kif5c, Lrrn3, Dner, Klhl24, Slamf6, Ncdn, Cyth4, Rsad2, Myo5c, Arhgef9, Il18r1, Chst15, Ttc9, L3hypdh, Smurf1, Clvs1, Ctnna3, Kcnk13,
Rem2, Acvrl1, Ptpn5, Atp2a2, Selenoo, Rab6b, Cdkl5, Ndst3, Mindy2, Fam78a, Dusp15, Rpph1, Mast3, Sh2d5, Dlg4, Brinp2, Gjc2, Zmat4, Mitf, Sox11, Sox8, Ivns1abp, Itih3, Zbtb18, Eomes,
Phf20, Slmap, Efcab14, Cdc42ep3, Snph, Otud7a, Cdk18, Snx25, Lyst, Itga4, Dync1i2, Vat1, Crispld2, Tst, Dtnb, Traf1, Spag9, Reep5, Smarcd1, Ass1, Tal1, Gimap4, Calm1, Ptpn3, Prkcq,
Tceal9, Clec12a, Cacng4, Cd5, Sra1, Ctxn1, Egr4, Tmtc2, Arg2, Slit3, Pcdhb3, Spats2, Il20ra, Nus1, Kdelr2, Kcnip3, Tlr7, Ppl, Wt1, Abhd1, Galnt16, Ace, Rnase6, Abcc3, Tmem165,
Itga9, Sdr39u1, Pml, Insyn1, Phex, Smpd3, Ttc19, Phactr1, Oga, Onecut2, Sestd1, Ptp4a1, Gria2, Rerg, Pcdhgb2, Cdca2, Cdk5r2, Tnnt2, Stard13, Stxbp6, Bmp2, Ppp2r2a, Bckdha, Pts, Niban2,
Abl2, Rab40c, Ctsl, Plin3, Sema4d, En2, Tor3a, Bche, Gucy2f, Copg1, Nrbp2, Ppp1r18, Tmem184b, Ube2l6, Fzd3, Msmo1, Ptgs1, Col9a3, Rxrg, N4bp1, Cux2, Epop, Lamp5, Cbx4, Adarb1,
Upk1b, Mgat4b, Rmrp, Acaca, Pak6, Ywhaz, Pthlh, Iqgap2, Marchf4, Myd88, Spint1, Limd2, Megf10, Plekhg3, C1qa, Bcr, Frrs1l, Timp3, Jph4, Ptpra, Pcdh20, Ppp1r16b, Chaf1a, Igsf9b, Avpi1,
Ccdc187, Ctss, Kcnj16, Asb2, Cd34, Hsdl2, Pdpk1, Elapor1, Ffar3, Ypel2, Socs7, Klrc1, Stx1b, Pgm5, Trhr, Gprasp2, Hspb1, Ppp1r7, Chrna4, Proz, Slitrk6, Lrtm2, Rhpn2, Tagln3, Ctxn2,
Slc8a3, Thsd1, Il34, Ppp1ca, Card19, Trpm7, Smyd5, Kcnj2, Anks1b, Bmpr1b, Cd3d, Hdac1, Syne1, Ppp1r21, Pik3c2b, Clmp, Fam20c, Tmem132b, Nhsl2, Acaa2, Flywch1, Kctd16, Mpp1, Id4, Jag1,
Sertad4, Nckap1, Abcg2, Mxd1, Csrnp1, Arhgap23, Llph, Galnt18, Gpr155, Shisa9, Gmeb1, Ankrd63, Septin9, Fbxl16, Emilin2, Nphp4, Gria3, Syt10, Septin4, Cttnbp2, Runx1t1, Prrt3, Sbsn, Cdk17, Ranbp2,
Icam5, Cd274, Pcdhb16, Slc24a5, Dclk1, Unc5a, Selenoi, Klf16, Arpp19, Marcksl1, Tlnrd1, Lingo3, Ccl7, Fuca1, Psd2, Sowahb, Scn2b, Fgfr2, Gdpd5, Stk26, Cntn5, Ubr5, Zfp30, Ppp6r1, Alkbh8,
Scel, Bscl2, Fam163b, Celf1, Gng4, Cx3cl1, Plagl1, Ccdc149, Ide, Spata1, Zfyve28, Scamp1, Anxa8, Nkg7, Col6a1, Gpr132, Prps2, Epb41l4b, Arf3, Atp2b2, Pja2, Pcdh10, Fmnl1, Hlx, Tctn1,
Ifrd2, Dusp1, Chdh, Csmd1, R3hdm4, Hadh, Gsg1l, Cit, Elk3, N4bp3, Flnb, Kctd17, Yjefn3, Ppp3r1, Tm9sf3, Grm5, Arhgap30, Synpo2, Arhgef15, Dock2, Pcdh17, Aqp4, Higd1b, Lgi4, Epb41l1,
Pwwp2b, Pmm2, Ptpn7, Rgs2, Plch2, Gpr26, Npc1, Pitpnm3, Slk, Wsb2, Rbfox3, Slc16a3, Rps6ka2, Cnksr3, Appbp2, Syt6, Snx13, Adra2c, Baiap3, Tmc6, Sik2, Dab2ip, Pcdh9, Tm7sf3, Zc3h12b,
Gng3, Unc13b, Itgam, Nbea, Zfpm1, Tmem45a, Tanc1, Nfya, Shank3, Dennd4c, Erich3, Pnp, Morf4l2, Pdxk, Samd8, Rnf169, Arsa, Lrrtm1, Arid5b, Igfbp6, Adcy5, Itga5, Radil, Syt2, Cacna1c,
Rhobtb2, Map3k10, Zbtb17, Cbr3, Pfkp, Fgd2, Rad54b, Rnf20, Efr3a, Ipo8, Hmga1, Ccr6, Pcdh7, Mapk14, Rpl22, Ndfip2, Obscn, Itgb1, Htr4, Ankk1, Rnf8, Ajap1, Cacnb2, Neo1, Rps6ka5,
Tmem117, Cdr2l, Dock4, Cxcr3, Pde2a, Rasip1, Ccr2, Cd22, Mchr1, Mapk1, Daxx, Hoxc4, Tagln, Hipk4, Gpr6, Smpdl3a, Pcdh15, Ddn, Zc3h12d, Pmepa1, Syndig1l, Vill, Dok4, Nat14, Nek7,
Cntn2, Stk32a, Atl2, Thsd7a, Fan1, Agap3, Ccl4, Pla2g4a, Sumf1, Necab2, Tenm2, Stard10, Dusp14, Kcnab1, Taf2, Pgbd5, Ryr3, Cnr1, Lonrf1, Plcxd1, Arhgdib, Slc32a1, Snw1, Rgl2, Srebf1,
Nedd4l, Cpox, Mgat5b, Bmp7, Plekha5, Efr3b, Tlcd4, Capn3, Scrn1, Trim17, Ippk, Cdhr1, Fnbp1l, Jade2, Snrnp48, Myo5b, Cep120, Rnf112, Rock2, Rbm12, Lrrcc1, Hmgcr, Anapc5, Hcst, Hsd17b4,
Ngef, Garem2, Gnal, Neu1, Fabp7, Acap3, Rap2b, Rlbp1, Fez2, Necap2, Ajm1, Abcb8, Lrrk2, Inpp5j, Cyp27a1, Rap1gap2, Pld3, Gtf2a1, Pla2g5, Xbp1, Chrac1, Serpine1, Tgfbr1, Fam135b, Gripap1,
Jcad, Syngap1, Gga3, Rps6ka4, Cdc7, Ppp1r1b, Smg5, Was, Kdm4b, Ubqln4, Spg7, Baz1a, Pde6b, Znfx1, Cntnap3, Neto1, Trerf1, Pkig, Nptn, Rab28, Lmtk2, Pde4b, Pdzd2, Tdrp, Me2,
Cnih3, Pcdh11x, Dnajc2, Agmo, Sipa1l1, Adcy9, Cldn11, Kdm1b, Myh7b, Gzf1, Pacs1, Lat, Hras, Igsf8, Chpt1, Gpr158, Klhl34, Rasgef1a, Foxo1, Reep3, Abi1, Nrxn3, Atp7a, Krt9, Zswim6,
Cdh8, P4ha1, Kcnj4, Foxp1, Rgs8, Hpca, Milr1, Actg1, Adamts3, Rtn4rl1, Inhba, Cntn4, Coch, Ly6d, Glipr1, Aif1l, Cmya5, Hrk, Myzap, Inpp4a, Gpld1, Spg11, Crybg1, Slc19a3, Cdh4,
P4ha3, Mafa, Blvrb, Egr1, Lcp1, Lrrc8d, Gnb5, Fam184b, Epb41l2, Ppp3ca, Kalrn, Kif11, Plk4, Man1b1, Cobl, Rap1gap, Ahi1, Rnf43, Septin5, Ankrd50, Coro1c, Fdps, Rpusd1, Dlg2, Srgn,
Arhgap10, Socs2, Dynll1, Ipcef1, Htr2c, Madd, Drd1, Pkd2, Isg15, Syt9, Galnt10, S100pbp, Cdkn1c, Cdk19, Cd4, Auts2, Hs6st3, Sccpdh, Ddx24, Atxn1, Gask1b, Topbp1, Slc4a11, Adgrl1, Atl3,
St8sia3, Myt1l, Ciart, Rgs4, Efnb2, Anln, Itgax, Strip1, Cers6, Brinp1, Tmem209, Brca1, Marchf8, Fgf3, Per2, Cmpk2, Xcr1, Slc35b2, Acbd5, Dgat2, Tomm20, Plekha6, Sytl5, Atp2b1, Polr2a,
Srm, Pbxip1, Naglu, Hs3st2, Myo1f, Rabgap1, Ankrd35, Camk4, Sema7a, Agfg2, Aff3, Syt12, Bmi1, Renbp, Grm4, Fkbp14, Sh3rf3, Srf, Lrrtm3, C1qc, Gpr63, Dmtn, Smarcd3, Tmem176b, Scmh1,
Kcna4, Fat1, Sorbs3, Lurap1, Cdkl1, Trim36, Pcyt1b, Syt14, Asphd2, Sorcs2, Gjb1, Dgkz, Smagp, Tasl, Samd1, Mn1, Cnih2, Chst8, Junb, Twnk, Tfeb, Hrh3, Hmgcs1, Atp10b, Them6,
Josd1, Sun2, Rcor3, Mcf2l, Zbtb7a, Sorcs3, Ncs1, Dock5, Arhgef2, Xrcc3, Scg3, Sphkap, Rbm43, Gng7, Crb2, Sec61a2, Crtc1, Ccdc91, Lama2, Rundc1, Sec14l3, Vwa5b2, Capns1, Rab40b, Ptk2b,
Maoa, Npr2, Accs, Tpm2, Trafd1, Nrg2, Mroh1, Rbm25, Eya4, Smad4, Tbc1d8, Rin1, Rab3ip, Ppargc1b, Erc2, Pcdhga6, Pls1, Snca, Fdft1, Sacs, Adgrb2, Mta3, Plxnb3, Luzp2, Cage1,
Rftn2, Nr1d1, Kat2b, Laptm5, Slc1a1, Sgpl1, Grin2a, Pcnp, Gng11, Tnc, Psd, Nadk2, Itpr1, Ash2l, Tuba4a, Kcnh4, Acer3, Prmt8, Plekhg5, Jam2, Jakmip1, Dis3, Ednrb, Copa, Spata2l,
Mctp1, Mmp17, Poglut3, Camk1d, Grik2, Fst, Sell, Mob3b, Rapgef2, Bin2, Cracdl, Cxcl13, Rarb, Rnf157, Fibcd1, Klk8, Htr2a, Itgb8, Ncam1, Slc25a25, Slit2, St18, Ap1s1, Pptc7, Pdp1,
Ptprc, Col11a1, Kcnq3, Drc1, Ccdc141, Kdm7a, Dpyd, Ifngr2
